MAGI2
Homo sapiens, Harmonizome dataset LINCS L1000 CMAP CRISPR Knockout Consensus Signatures

membrane associated guanylate kinase, WW and PDZ domain containing 2. The protein encoded by this gene interacts with atrophin-1. Atrophin-1 contains a polyglutamine repeat, expansion of which is responsible for dentatorubral and pallidoluysian atrophy. This encoded protein is characterized by two WW domains, a guanylate kinase-like domain, and multiple PDZ domains. It has structural similarity to the membrane-associated guanylate kinase homologue (MAGUK) family. [provided by RefSeq, Jul 2008] (NCBI Entrez Gene Database, 9863)

Link: https://ncbi.nlm.nih.gov/gene/9863
Set type: gene perturbation
Association: gene-gene associations by differential expression of gene A following perturbation of gene B
Measurement: gene expression by L1000 assay

Increased expression (250):
COG7, CSTA, S100A7, RGCC, CRABP2, SPRR3, GABRP, S100A14, KRT14, KRT5, SCGB2A1, KRT6A, FABP7, CA2, KRT15, SLPI, CLCA4, ACTA2, KRT13, S100A8, S100A9, IFI27, TRIM29, TIMM22, ANXA1,
KYNU, MED6, XIC, FOLR1, SPRR1B, MAP7, AQP3, KRT17, PI3, DAZAP2, PODXL, ID3, BBOX1, HLA-B, UQCRC2, SSBP2, TPM4, B3GNT2, EXOC5, MCL1, SERPINB2, YIPF5, SERPINB5, GUCY2C, TARBP1,
CLDN8, ATG5, LYPD3, ARHGEF3, ABLIM1, H2AC6, SLC6A14, PEG3, SH3YL1, TNFSF10, TAGLN2, NEBL, SLC2A5, LAMP3, RSL1D1, IFIT1, HACD3, NMD3, TNNT1, SELENOT, KRT6B, CD59, CAST, MAL, PERP,
RAB1A, TACSTD2, RHCG, FXYD3, CLCA2, PAPSS2, KRT16, PMAIP1, KRT19, CLDN7, TNNC1, KLF6, MYBPC1, WDR7, IL10RB, NFATC3, HSPD1, TTN, ELL2, SLC2A10, DEFB1, SGK1, EMX2, PCSK1N, SERPINB3,
RBMS1, NFYA, ALDH5A1, ME2, CDH3, IRF6, CLTB, FGFBP1, SGPP1, SPRR1A, DENND1B, ABHD17B, PITX1, GDI2, CANX, POSTN, XPO7, TMEM45A, PCSK1, ADAM10, GNAS, ACTA1, PDE4B, CLDN10, GNA13,
SPINK5, CDK14, LY6D, DSG3, GAP43, AGPS, SERPINB4, EIF2S3, ISG20, TAF9B, RPRD1A, GASK1B, LITAF, PLIN3, IFI16, COG5, CEMIP, LMAN1, MDH1, SPRED2, LYRM2, P2RX5, DHRS9, ADM, NDFIP1,
MB, YWHAH, MMP10, IFNGR1, STATH, ZFYVE21, TMOD3, GRB7, SRSF1, ZNF277, ZFP36L2, RAB25, NEU1, RPP14, OXA1L, COMMD10, CX3CL1, RANBP9, FOXG1, SELENOP, GDE1, H2BC5, CHMP1B, UBE2J1, DAXX,
SLC2A3, HLA-F, NOP10, PDE8B, LIMA1, LY96, TSPAN6, FABP5, VLDLR, NCK1, CD14, DCTN4, NPM1, CD74, CCL14, PSMD5, ISG15, CFAP20, CEACAM1, BCAS1, ADPRM, PTGER4, KLF4, CALML3, YPEL5,
RBBP4, ADAMTS5, HEY1, PEA15, RIGI, RAB5C, GRAMD2B, IFI44L, DNAJB9, CLEC2B, GSN, ATG12, KRT81, FMO1, RCAN1, CHGB, MEN1, TCTA, CD55, OGFOD1, XRCC4, SAMD9, RDX, COQ8A, MYL2,
FKBP1A, MT1F, ESRP1, CRYAB, VAMP8, CD164, DIO1, PLSCR1, YBX3, MYOF, R3HCC1L, KLK5, ATP6V1C1, B2M, GOT1, ETHE1, ANXA2P2, RNF14, SLN, EMC2, RAB3GAP2, ARHGAP32, CHEK1, PTHLH, HNMT

Decreased expression (249):
RPS4Y1, ZBTB18, CD320, TPSAB1, DNAJA3, PLAAT3, AGR2, DEGS1, DACH1, FBLN1, CLGN, COMP, KDM5D, ALDH2, GNG11, ZBTB20, OLFM4, LGR5, IL7R, PLIN2, SKIC2, ITPR3, EIF1AY, RRS1, COL14A1,
AKR7A2, LTBP2, PLA1A, SLIT2, CXCL14, SRC, EFNB2, ABCC4, ELOVL5, AXL, CRISPLD2, PGGHG, SPOCK1, BMP4, GPX2, KANK2, FASN, NID2, FADS1, SORBS1, SPON2, PTP4A2, AMIGO2, PAN2, MFHAS1,
REG3A, IGFBP1, EML3, TGFB1I1, DVL1, DDAH1, MYBL1, ACADVL, PTGDS, BMI1, MDK, EFHD2, PTGS2, KANK1, SPINK1, TMX4, DGKZ, CDH17, FGFR1, CILP, AKR7A3, PRKCSH, NBL1, ZCCHC24, MPRIP,
ARHGAP29, SCUBE2, PCP4, MET, RBPMS, LAMC1, TGFBI, PRKCZ, C1R, INTS1, PLCB3, ELK3, SLC7A8, MTCL1, REG1A, CROCCP2, ELN, EPS8, RRAGA, TOX3, GNAI1, EPHB2, GREM1, SACS, TXLNA,
REC8, FBLN2, RAPSN, SLC20A1, NSMF, WTAP, KIF18B, TNC, GNA11, PNKP, FIS1, CCNF, SLC22A3, GUSB, LRP8, AEBP1, APMAP, STK25, HSD11B1, RAMP1, DPM3, ABCC3, CST3, GEM, PLAAT4,
LCN2, TSPYL5, TWIST1, TBL1X, SMTN, JMJD6, CCL19, TACC3, MICAL2, RNF43, LSM5, PTGIS, TNIK, DACT1, ALOX5, ALDH1A1, CSGALNACT1, ATP5ME, NPY, CDK11A, MAN2C1, LEF1, SRRT, CEP170, NAV2,
SNRNP70, DYNLL1, IPO9, TMEM158, KLK2, ACSL5, PLEC, SMAD7, MMD, MICALL2, NNMT, UBR4, TNFRSF25, GMPR, NVL, SLC3A1, BRCA1, CIDEA, SIDT2, MXRA5, PMP22, MXRA8, ENTPD6, SDC3, SMARCA4,
G0S2, CCDC92, TSPAN8, C1QTNF3, SAFB2, DCLK1, EMP3, LMNA, RERE, PYGB, PDZRN3, JCHAIN, FAM13A, BANP, MICU2, FOXF1, ATG4B, GLS, UPF3A, PLIN1, GGCT, CHRDL1, MYO5C, DDX39A, TFF3,
PRRC2A, CPB1, PNPLA6, APOC1, MYH11, CDC20, LBR, SAMSN1, ADIPOQ, ZNF423, TRIM28, PLXNC1, FBXW12, SCD5, PTPRD, MPC2, ADAM9, TM4SF4, TBX3, SYNE1, TNK2, NRN1, TIMM13, TSC2, NETO2,
BRD4, TGFB3, TBCD, PILRB, CCNL2, COL16A1, LACTB2, LRFN4, TNFRSF14, DENND4B, AKAP12, NOTCH2, ZMIZ1, THAP12, BGN, DAPK1, SLC75A1, TBC1D16, BICC1, SLCO1B3, INSIG1, P4HTM, HMGCS1, PHLDB1
